Set: GSE213588 9 V 0 TRAMETINIB HUMAN
Species: Homo sapiens
Database: Enrichr library RummaGEO DrugPerturbations 2025
Study: GSE213588
Set type: genes differentially expressed after treatment with a drug or compound
Resource: https://rummageo.com/

Up-regulated or higher (1241):
GRAMD4, DAZ2, HMGCR, NRDC, SKAP2, TRPM4, LRRC37A2, CAND2, TESK2, MMP17, ZDHHC7, ZNF280A, C1orf115, CLCN5, LGI3, HES6, STAM, RETSAT, USP48, DNASE1, BTBD1, RASSF3, WHR1, CATSPERD, ADCK5,
RSRC2, NKTR, INTS6L, RIMKLB, CCDC171, PTK7, ATP6V1C1, LINS1, WASHC2C, ZFYVE16, ZNF268, MAPK4, TANC1, VILL, SRSF4, IRF8, MED15, ITSN1, SLC4A5, SELENBP1, CYGB, STX12, ABCD4, PTGS2, CC2D1B,
GNPTAB, COL6A5, RASGEF1A, ARID4A, RTN4RL1, NRG3, KIAA1614, PDE10A, TMEM134, SORBS1, ANKS3, UNC45A, SH3BP5, MDGA2, PCTP, ZNF689, FBLN1, TFCP2L1, PPP1R12B, EMID1, PDIA5, PLK3, PRPF39, KIF26A, RAB5A,
SLC16A5, SLC26A11, SNX25, ODR4, BASP1, EFR3B, AP3D1, ZFP36L1, DLL3, ODAD4, AGO1, MCOLN3, ATP2A3, HEY1, ARMCX6, TRIB2, STARD5, ZNF213, CIB2, EMB, SMAD9, KMT5B, IFT81, GDPD5, WASF3,
CMBL, DECR1, ZDHHC24, AP3S2, ZNF621, FARP1, SLC27A1, C19orf12, ZNF383, MCEE, SDCBP, MROH9, SLC23A1, CLTCL1, BBS5, RAMP1, MVD, FBF1, ARSD, FDXR, SEMA6D, GRB14, PPP1R14A, ARAP1, SNX2,
GPSM3, SLC18A1, ASRGL1, LZTS1, CTNNB1, SNCB, TBC1D3L, GPR155, ZDHHC17, MAP3K21, UGGT2, MTA3, FDFT1, CDC16, C1S, FBXL6, TRA2B, DYNC2I1, KIFC3, UCK1, C1orf216, RASA3, RWDD2B, LRRK2, ATAD3B,
MYO1B, EN1, TBC1D16, PARD6G, DDX39A, FBXW8, CLCN7, NAGLU, ZFY, TTC19, OSGIN1, CA8, PACS1, TSNAX, ZC3H7A, GABRA5, MAFF, RPS6KA5, WNK3, ERCC5, ARSG, EMILIN2, CPT1A, SAMHD1, SRRM1,
CDPF1, ATOX1, CAPN10, MTRF1L, STAT5A, COPA, HNRNPLL, COQ9, AMOT, GSTO1, IP6K3, ASMTL, IREB2, STXBP6, ITLN2, YIPF5, EIF4A2, CARD14, ZNF335, PRG2, TRPC4AP, INPP4B, PAQR7, GPR108, WDR83,
SULT1A1, TRPM1, GIPC3, LMTK1, ZNF502, ADAMTS10, INA, AP3B1, BATF, STXBP1, DNAJB9, SMG6, SUGP1, ZNG1C, ANK2, TTC38, AKAP17A, DSTYK, ANKRD28, EMP1, BACE2, SLC40A1, STK11IP, ILKAP, VPS35L,
APOLD1, BRF2, FMO4, OSBPL9, DNAJC25, TMEM215, ST6GALNAC2, BOK, ADCY2, UBR3, RIPK4, MTMR10, FN3K, AEBP1, PAG1, PRKD1, NKX2-4, SLC19A2, RRAGC, XPC, TSPYL2, CLIP3, UBE2F, IGBP1, PANK4,
PIK3AP1, PRIMA1, APPBP2, PLEKHM2, BPHL, KANK1, ZFYVE1, USP54, OSGEP, CEP63, LRRC28, ZNF544, PRSS21, CRISPLD1, ZNF503, TPD52, SCAMP5, ETNK2, AMMECR1L, D2HGDH, GPAM, PRMT7, APOBEC3G, NBPF1, IQGAP1,
RPS6KA2, NEU4, RANBP10, NFASC, SNTB1, SLC38A10, ZNF185, CCS, ZNF532, ARMCX3, CGGBP1, MEF2A, QPCT, SLC1A4, USP36, NEURL4, TBCK, PIR, CUL7, FCSK, UQCRC2, BABAM1, NTN1, CCL3, PHF1,
PRKCZ, CPZ, H2BC12, MERTK, PRMT9, NBPF11, FAXC, MYH10, PHLDA1, EFHC1, TMEM164, GOLGA6L9, MAP10, MOAP1, ZNF529, FAM168A, H2AJ, KRTAP11-1, TSPAN14, ANKS1A, ENO3, SNX19, GOLGA1, TPBGL, EVC2,
CDH15, NBPF12, PDPK1, BBS12, DIAPH2, FAXDC2, TTC21B, LYSET, ARHGEF11, IVNS1ABP, RSF1, CCDC146, ATG12, ACSF3, OR3A1, SPATA9, GPR137B, PGAP1, SLC27A3, NALF2, TOP6BL, XPNPEP1, SMG5, STRN3, TRIM6-TRIM34,
CCSER2, HDAC11, AP1G1, FBXO2, YJU2B, MYH3, NCDN, ACACB, PPIP5K2, LAMC3, MON1B, EPB41L3, TSPAN9, RAB3GAP2, CDH19, MGAT4A, MYO1D, ITGA1, ZNF853, FMNL2, ACOX1, ATP6V1H, PIK3R3, MAN2A2, TFAP2A,
DTD1, SKIC3, ERN1, KDM3B, RPS6KC1, EXTL1, RASGRF2, ABCA5, MFGE8, NARS2, STK10, GORASP1, UAP1L1, MORC3, WDR11, PIP4P2, RENBP, STARD4, SNCA, SLU7, FN3KRP, PCYT2, PPP1R21, GLMP, ADPRH,
APBB1, VLDLR, HEXA, TBCE, RRAGD, ZNF654, CYB5R1, RHOJ, GPHRA, NANOS1, CFDP1, TTYH2, TRO, WIPI1, RAB44, IGFBP4, MAPK8IP2, PAQR8, FBXO32, SF3B1, TCF7L1, GPX8, DDIT3, CA5B, SELENOW,
S100B, C12orf56, ADAMTS9, OXNAD1, ZNF776, PLK2, NUDT9, MXI1, TTC23, PIGG, TIMM50, MFSD11, ZNG1E, BMP7, GPR27, SOX13, TOM1, ZNF280B, AKT3, LMF1, GIT2, TMCC2, CCDC9, FAM241B, SLC16A6,
VPS33B, ZNF888, B4GALT4, TCFL5, PTCH1, ABI1, ATP9B, CERT1, DMTF1, TMEM260, SLC44A3, CIRBP, SDSL, PRX, SCUBE2, FAM217B, ZNF382, EGFL7, MREG, NECAP2, DOCK6, PLXNC1, FAM86B1, AP1G2, INPP5B,
ST3GAL6, ABCC10, NLRP2B, JAK1, SLC12A4, MLH1, GPRC5B, CCDC142, CCDC174, CHKB, NT5C2, GUF1, WASHC5, TCTA, GON4L, CTSO, TRNAU1AP, RBPMS, ZNF417, CACNA1H, DENND1C, PPM1K, ACBD3, GABARAPL1, MTMR14,
SIAE, CECR2, IER5, SC5D, KDM5B, NEK9, POPDC1, CTHRC1, ARMC9, DAB2, GM2A, TFAP2E, CSF2RA, BLCAP, ETV1, MYH7B, NBPF3, ZCWPW1, FGL2, PARP6, BICDL1, GALNT14, USP40, ZC3H13, CPNE1,
GPM6B, MMP8, NPIPB3, COPG1, IFI6, NDST1, FARP2, RBM4, PDK2, NUDT22, MCRIP1, SRSF6, PDXDC1, TANGO2, OSBPL2, HSPA2, ECM1, LONP2, PTEN, RPS6KB2, EPS8L1, PLEKHO2, SULT4A1, ZSWIM8, TBCD,
COL19A1, BMPR1B, ARHGEF17, NCOA1, SUCNR1, BECN1, WDR35, NFKBIE, GREB1, TRPT1, ALDH1A1, GCDH, SCAPER, ERCC2, PARP14, ZMAT3, VAT1, TBC1D23, GGT7, SGK1, NPIPB5, LOXL4, GPATCH8, FMOD, B3GALT1,
PTPRU, NPRL2, TDRD7, NPHP4, BAMBI, ANKRD23, CRB1, GALNT12, WDR55, USP35, KAZN, RAB38, RNF19A, POLK, CD63, STK16, GYPC, NXN, USP51, ATP6V1B2, SEPTIN3, LPAR1, POLM, PRKD2, LONRF1,
PPFIBP2, TMEM86A, FAM13B, MRI1, MYOZ1, ZNG1B, PDE3B, BBS2, DRG2, ZNF274, TAPBPL, KDM2A, CORO1B, ACD, OSTM1, SETD4, SLC16A4, HADHB, EDEM3, BAIAP2, BCAS3, KRTAP19-1, THBD, PAXBP1, VPS8,
TAOK3, EVC, ANKRD13D, CCDC8, CTSK, PPIP5K1, IL1RAP, FAM114A2, SLC12A2, AFAP1L2, ENTREP1, OSBPL1A, DAAM2, RABGAP1L, WDR81, GLUL, RNFT1, CTSV, CBARP, TRAK2, INVS, SYCP2, SPIDR, TMEM255A, CACNB1,
PTPRM, ACSS2, HOXB13, HEATR5A, SLC35G1, KAT2B, TBC1D2B, CDK2AP2, MTFR1L, CAPN7, ATP6V0A1, PARVA, SENP7, CCDC7, ARRB1, SLC30A1, HOXD9, TENT2, MYO7A, EMP3, FNIP2, ACSF2, SLC4A3, EPHA10, ANKRD6,
COX18, CCDC57, DNMT3A, YTHDC2, GPCPD1, KCNN2, PPP1R37, RGS20, PBX4, IGFBP2, ZNF717, P2RX7, ITPKB, PRRC1, ID2, HMG20B, CBR4, RIPOR2, SPMIP4, SETDB2, CLCN6, LXN, TRIM62, SCG2, SCPEP1,
PLA1A, CORO7-PAM16, SELENOS, GATA4, STX8, AFF3, C21orf91, MMAB, FAM193A, ABHD4, CCNL1, PPCS, HMG20A, TONSL, TMEM192, SEMA6A, TMEM87B, PLEKHH1, ZDHHC11B, CARD16, EMC2, SOS2, ANKRD30B, FXYD5, SFXN3,
OFD1, CREBRF, SNAI2, MGRN1, CSNK1D, UTY, PTCD2, SYNGAP1, RSPRY1, AARS2, ZNF773, TNS1, PAX3, CYB561A3, PNMA3, CNTNAP4, DNAAF9, RFTN1, HPS1, SSH3, TRMT44, HACE1, RAB27A, DCAKD, MCC,
NIBAN1, AP5Z1, BNC2, KDM1B, PTPN21, ALCAM, WDR26, ATP6AP1, POFUT2, SH3YL1, HR, ACAA1, PITPNM1, MAPK8IP3, MACROH2A2, ANTXR1, TOP3B, KATNIP, PHACTR1, SQOR, EEA1, DAPK1, MED12, HPSE2, ZIK1,
TP53INP2, MRRF, MOGAT1, MITF, CABLES1, VPS28, RAB6B, HHIPL1, KANSL1, MSMO1, FBXL2, METTL22, AGO4, SLC12A7, PDE4DIP, PRXL2A, QPCTL, AP1S3, RHOBTB3, LRRC14, PPP1R15A, TMEM98, LCAT, TRAPPC11, RBMS3,
VPS41, SLC18B1, SLC7A6OS, WDPCP, AAMDC, RXRG, CYTH3, TFEB, HIF1AN, CLSTN3, MAU2, AP3M2, KIF7, ZNF707, FBXO38, TCEAL4, CNPPD1, ATP1A4, FASN, SPRY4, LIMD1, CNTNAP3B, LIMK2, CHCHD6, PROKR1,
STOM, CLSTN1, ANKFY1, ZNF845, KCNH1, PEX6, MC1R, TBX2, ATOSB, ST8SIA6, SLC22A17, SRBD1, CHKA, SPON2, TRPM3, JRK, TXNDC16, PDE8A, PLD2, ICAM1, DHDDS, SATB1, TAF2, TRNT1, ACOT8,
ATP7B, PYCARD, CRYZL1, CFLAR, SLC6A17, ADPRS, WHAMM, KIAA0753, MFSD12, MRPL21, PKD1L1, NPHP3, PRKRA, HECTD3, TSPAN7, SNX30, PEX7, KCTD7, MCF2L, SIM2, ALS2, PNKD, TARS3, GCC2, GPR161,
GTF3C3, CYP7B1, DNAJA4, RUSF1, OGA, FKBP15, HEXIM1, MROH1, TRMU, THRAP3, BBS4, TMC6, NHSL1, SUGCT, TFF3, ULK2, SLC2A3, IDH1, CARMIL1, TAMM41, SPRY1, NEU3, TRIM51, GYG2, EXOC1,
CEP170B, LNX1, YIPF4, KDM3A, FBXO44, RNPEPL1, AKT1, PTGR1, SGTB, USO1, ZNF91, ARMH3, SORCS1, TXNRD3, LSAMP, UROD, DPP3, UIMC1, RAD52, CORO2B, SPAG9, ASAP3, CTSG, CYP2U1, YBX2,
NR4A3, AP1S2, ALDH7A1, EFL1, GTPBP2, ACO2, MINAR1, IRX1, LPXN, VPS53, SLF2, RANBP17, GFM2, AARS1, FRMD4B, PCDHB16, RAD50, GNPTG, EDNRB, MYSM1, OPLAH, DDX60L, DOCK9, EPS15, NPAT,
BCAN, XPNPEP3, ERO1B, TSPYL5, SLC38A7, DUSP6, NMU, SEPHS2, MIA, WARS1, NEMF, COQ6, ASAH1, RRAGB, CHFR, MIMS2, BAHCC1, LUC7L, PARP9, HGH1, RHOQ, FGFR1, ADD3, HACL2, TUT7,
PIKFYVE, MAP3K6, MYLIP, MTUS1, TSPAN15, DUSP28, EFCAB6, LTO1, SAMM50, HSPB2, CYP24A1, METTL9, STX7, EARS2, MTHFR, F11R, RELL1, TAB3, ZNF703, ANO4, UBR1, WASHC2A, TUBG2, PPFIA1, FAM174B,
NAB2, PRAC2, ATP8B2, NPLOC4, PLEKHB2, SOX8, ACP5, NAV2, PIK3C3, NFATC2, INTS4, NRCAM, COBLL1, EXOC6B, ASAP1, TEP1, VIPAS39, CHD3, SPATA18, FZD6, SMG7, PRRX2, PNPLA3, FYCO1, NAPRT,
GRK3, TEX15, OSTF1, RORA, COL15A1, SELENOO, RBM3, CD47, SYCP2L, WDFY1, FRMD6, ARMCX2, GK, LHFPL1, EYA3, PPP6R3, CTSH, ZNF333, SGCD, BAALC, ARID4B, MAGED2, KLHL36, DUSP4, FNBP1L,
FGGY, SMARCA2, SNTB2, SPATA6, LRP12, PHLDA3, CD70, SPATA22, SECISBP2L, RAB33A, RRM2B, LRMDA, ACOT11, PTBP2, CCNG2, SYCE1, NBAS, TOGARAM1, TRPV2, BARX1, RBSN, GMIP, DNAJC13, HMBOX1, TM7SF3,
YPEL5, SCIN, MBTD1, PRAME, SLC25A46, TCF25, DCTN4, ANKMY1, EOMES, PIP4K2C, SIRT5, SCYL3, BCL2A1, VMA22, VSTM2L, EPS15L1, FSTL5, ZNF148, METAP2, FCMR, CLK4, AFAP1L1, ATP13A1, PTGES2, SLC66A3,
SHTN1, APBB3, SOX6, PIK3CB, ARL8A, CELF2, HIBCH, SNX10, RNF144A, NPIPB11, SLC9A8, WDR45B, NISCH, MATR3, SREK1, UHRF2, SIN3B, SLC7A8, IGDCC4, GLOD4, TBC1D7, TSPAN10, SCUBE3, TPP2, DDX19A,
SRGAP2, SLC2A10, MMP14, COQ8B, RNF170, STAG3, ERMARD, TIA1, JAK2, TRIM46, CTSL, TSC22D3, GNPDA1, REXO5, GORAB, GGA2, SLC22A15, ZNF260, RBM14-RBM4, MAP6D1, PLCB4, TWIST2, MBOAT2, ANGEL1, TBX18,
ZNF638, IL12RB2, DNAJB2, YTHDC1, PSEN2, RETREG3, NPR1, SCN4B, LINGO1, TPM2, MORC4, TMF1, ZNF875, MYO9B, ZNF35, ZNF75A, KIF17, TMEM94, SLC38A8, LMF2, GATA5, RAD9A, CDK2, ITGA10, RCOR3,
COG2, IL17RA, USP7, ATG2B, PLCG1, CPM, SH3TC1, CLCN3, G3BP2, MMP15, LRP3, EGF, MLYCD, RBM11, SLC35F6, USP53, CLEC18B, BBS1, AGA, ASAP2, PARL, SIRPA, SEPTIN6, MAP4K3, NHLRC1,
PCDH7, POLGARF, GAK, IGHMBP2, GMPR, ADGRG1, TPCN2, TMEM131, CARHSP1, LDLRAD2, SUSD6, KDM5D, RPL9, RETREG2, DCAF5, NAPB, C1orf21, DNASE2B, RBM39, SERINC5, SRGAP2C, CNNM2, GALM, ARVCF, CPEB2,
SHC1, CCNG1, HS3ST1, NAA35, ERAP2, HMGXB3, AZIN2, KCTD10, PPP1R13B, CLASRP, PDE9A, FKBP7, P3H1, VANGL2, WTIP, NGLY1

Down-regulated or lower (1534):
PRPS2, ATN1, TSFM, PSMA4, TUBB4B, SPOCD1, CMTM4, SYNJ2, TMEM243, POLR1F, TMSB10, RHOA, CSF1, CALU, PROCR, ABCB1, WDR5, KCNK5, RPS23, TAC4, EEIG1, EIF2AK4, ZDHHC16, DYNC2I2, NUS1,
AK4, COPS6, PDAP1, RPS15A, EDIL3, ALDH3A2, BTBD3, NHERF2, DKK3, PHLDA2, DNAAF5, EPHA2, PROSER1, MCM5, JMJD8, EHMT1, SLC16A3, ZIC2, TCF12, NPPC, TROAP, PIGW, TKT, ALKBH2, NDUFB2,
IFI30, STK17A, TCOF1, CUEDC1, ANXA2, DARS2, TNFRSF1B, UBE2R2, CDK14, ADSL, DHFR, REPIN1, RRP9, AIM2, MFF, BAZ1B, CD109, ATP5F1B, EID1, TEX261, PFAS, SCRN1, MTCH2, NONO, RPL22,
DISP1, DYNLL2, SEPHS1, RBM8A, COX8A, HTATSF1, MED22, HYAL2, TBC1D25, TUBB, MEX3A, NAA80, RASIP1, ZDHHC14, GPANK1, DROSHA, ENSA, NCR3LG1, NUP58, UBE2L3, TMED4, ORAI2, CALHM2, CTSB, RPRD1A,
BIRC5, LRFN5, POGLUT3, YES1, MRPL4, CAPRIN1, PRDX4, POM121, VAPA, ZNF365, COA4, ILF2, S100A6, GNB5, MRPL24, PSMD3, ERVMER34-1, SLC35D4, UNK, ORMDL2, RNF169, AAAS, TSKU, CARM1, SRF,
SLC25A10, CNPY2, SLC19A1, HNRNPAB, RPL35A, TOMM5, MARK2, METTL1, PHLDB2, GNB1, MIOS, PES1, RNF214, RPS6KA1, ZWINT, SH3RF1, EPB41L2, MYO19, NME2, PKM, AP2M1, PKN2, PFDN5, ADNP, SIPA1L1,
TCP1, CCT8, RASL11A, SETD1A, FBL, HNRNPC, ZNF282, FNDC3B, FARSB, TLCD3A, PAICS, HNRNPA1, LSM4, SMC3, ACSL4, HIVEP3, OSMR, UQCR10, CALD1, PGP, CMSS1, PUS1, EML3, CISD3, WDR76,
TMEM201, AFTPH, ERI1, ATP2A2, MTCL1, RPL26, ESD, SKIL, PKMYT1, CKAP4, SF3A1, CELSR3, TUBG1, EN2, POM121C, MRPL51, CPTP, NDC80, NREP, MCM10, RPL39L, DUT, KCNG1, CNOT2, TRIM16,
PAQR3, KIAA2013, USP32, SH3GL1, TLE3, TRAP1, BOP1, MYC, EIF3D, ANGPT1, VKORC1, MAGOHB, RPL27A, MEA1, ANKRD52, CDCA2, CDK4, PUS7L, AGRN, PSMC3, CACNB3, ELP5, LPCAT4, GNA12, RSL1D1,
NUP205, ZNF644, COMMD6, LRRC61, POPDC3, MCM3, MAP4, NPM3, KHDRBS3, APOBEC3B, HNRNPUL2, CHCHD2, EBF3, POLD2, STARD13, AAMP, RNF26, FOSL1, ADGRE5, PFDN2, TOMM40, DAZAP2, UBTF, RPL7L1, SF3B2,
SSR1, MTARC2, NCS1, UBE2T, APMAP, KLF5, FAM3C, MRPL30, SRXN1, RIC8A, FUCA2, SOAT1, B4GALT1, COL5A1, DHX30, WDR82, ZNF521, GANAB, ENG, ARSJ, DAND5, UBE2M, RPIA, CCT4, CSE1L,
TIMCC, LGR4, SPOCK1, LMNB1, UBE2J2, ASPHD1, NUP188, SMARCA5, TMEM14B, RPS11, TOMM34, SCAP, PHGDH, HROB, PSMB3, ZBTB38, FOXC2, SRPX, HIPK1, MYLK, CYB561D2, GNL3, RPP25, CTPS1, TMEM258,
NF2, PPIA, PPP1R35, UBIAD1, OPA3, ZCRB1, CCDC28B, TXNDC5, HOXC10, CUL1, TFDP1, NELFB, MRPL58, PTMA, ASF1B, HLA-DPA1, FTSJ1, RIOX2, WASF1, MAMLD1, MAP3K20, SNRPE, LMAN1, GTPBP4, CCDC6,
B4GALNT4, EXOSC8, HRNR, ITM2B, CAND1, LDHA, SELENOF, HOXB9, PACSIN3, PMAIP1, GLIS2, C5orf34, HDAC2, SSRP1, UTP20, DDX10, MRPS33, ESYT1, RPS15, CSDE1, ABCB9, PRRC2A, TSC22D1, CDR2L, RPL19,
NUSAP1, LEO1, NUP85, THAP11, TNFAIP2, ABCC2, LIMK1, EHD2, TPGS2, HDAC1, OSGEPL1, MRPS21, AVL9, GNL3L, LOC102724428, PDS5A, SAMD1, RAD23B, TARBP2, RRP7A, PCDHB11, MIEN1, POLR2J, CMTM7, MRE11,
ADO, NGFR, ZNF511, DPY19L1, TCF19, MAGEC2, TOR3A, AKR1B1, SOX12, CRISPLD2, TRIM13, TNFRSF12A, PDHA1, AK1, NDUFB4, CAMK2G, DIAPH1, GTF2I, C5orf46, TCF7L1, PSMG2, RSAD1, MX2, TNFRSF1A, VASP,
GTF3C4, CCDC51, ELAVL1, RPS27A, CENPB, NOL4L, MPLKIP, IFRD2, GOLM2, TBX3, TSPYL1, MLLT11, NXT1, SPECC1L, PTPMT1, UBE2V1, UBE3C, IFITM3, MT1A, DCBLD2, NANP, SCAF8, PPP2R2A, DBNDD1, PAIP1,
MTHFD2, E2F7, PRKAR2A, DDX54, PRKAG1, RPL7A, FANCG, RFX7, YWHAH, NACA, POLDIP2, SLC16A1, HLA-DRA, ACTN4, EIF3B, NOL11, EXO1, BNIP3, TMEM171, SINHCAF, PPM1E, CDCA7, SRD5A1, SLC2A12, NECTIN3,
USP42, PRKCA, RBM17, TCF7L2, WDR77, KIFC1, CDH13, SUPT4H1, CKS1B, PHF19, ARF3, MYBBP1A, SH2D4A, SLC10A3, NAP1L4, UXS1, RNPS1, HMGN3, HNRNPU, NUP62, MED30, NUDCD1, SEH1L, MAPK8IP1, PHB2,
TIMM17B, THOC7, CACNA2D1, TXN2, ALG9, GTF3A, AOAH, NRIP1, NHP2, LLPH, ICMT, PMPCA, MRPL23, PORCN, JPT2, TYMS, NUP160, PRC1, GMPS, CAVIN3, SNRPA, ZC3HC1, PRDM5, CSRP2, EFNB2,
MIS18A, ELOVL6, INTS5, HPCAL1, PFKFB3, DHRS11, HNRNPUL1, MAG, MBD4, DCTN6, THRA, TMBIM6, MFSD2A, BCL9L, SLC25A19, CYB561, ZNF740, HIPK2, MDH2, RPL27, DNPEP, PSD3, TMEM181, GPC1, ADAM17,
UBQLN4, SART1, CCDC12, NECTIN1, DDB1, RAD51C, SLC12A8, SUN1, ARMC6, TBXAS1, PSME1, LANCL2, ANK3, RPS28, SLC35H1, TAPBP, MYRF, PPP2R1B, RFC5, C2CD2L, LARP4B, LDLRAD3, RBM22, EI24, HNRNPM,
HMGXB4, LMBR1, CDK2AP1, ANP32B, PHF13, TUSC3, SETD1B, TMEM248, MTREX, PDCD5, ADAMTS3, EMD, REXO2, NPRL3, PTGER2, CD151, GLO1, MTFP1, RBM20, ASPH, DBNL, EZH2, GEMIN4, ADNP2, RRS1,
POLE3, PDIA4, XTBD1, SPATS2L, ZNF395, RPAP3, CENPH, MAD2L2, SDK1, SMARCC2, TMEM115, PPY, TGOLN2, DLAT, ATP5F1A, MRPS6, MCMBP, ABCF2, ARHGAP29, DARS1, MRPS16, TLR4, CBX2, CCT6A, NAT10,
PDE1C, CDK12, DPYSL3, RPL17-C18orf32, POLR3H, RBM15B, PPP5C, CD74, SNRPB, METAP2, SORBS3, NDUFB6, ELOC, SMARCD2, ZNF232, FOXRED2, SLFN11, ZNF664, SYBU, H2AZ2, BZW2, DGKZ, LASP1, GDF11, HNRNPF,
CYB5R2, CCDC117, ARHGAP19, EIF3M, ST6GALNAC4, PARK7, PLCD3, BACE1, GBE1, CENPW, RPP38, UBAP1, IP6K2, IMPDH1, EBF4, ZFP36L2, RPS24, RPF1, UCHL3, RPS6, PGAM5, GNB2, SRPRA, E2F1, FJX1,
RPL5, FMNL3, RUVBL1, TMUB1, ATXN7L2, ARL2, IL7, LCTL, ZNHIT2, ERAL1, PRR13, ERH, SMIM11, APEX2, RPL35, RBFOX2, MICAL2, RPS10, RPL36AL, CDC42EP1, SLC25A37, AP1B1, OSBPL3, PERP, DTYMK,
DPAGT1, COL6A2, GLIS3, RFC3, LIFR, KBTBD6, HCFC1, CCN3, RPL6, H2AX, TMEM218, CCDC34, CMTM8, PTPN11, GNAI2, PHKA2, FGF13, NPEPPS, NQO2, SIGMAR1, SNAI1, ATG13, VDAC2, CLCF1, SORD,
EXOSC9, CD55, SNRPF, USP13, GPN3, DDR1, FERMT3, ADISSP, DNAJC9, SYTL5, ACTL6A, UBE2C, DFFA, CCT2, RGPD1, PXMP2, UGT8, IL27RA, ASB13, CHAF1A, PDHB, MCM4, NADK2, MTMR2, OGFRL1,
ANKLE1, EIF4H, TM4SF1, MYL6B, MRPS24, TRIM65, S100A9, CCDC9B, VDAC1, GNAI3, WDR74, ATP1B1, COA6, C6orf141, ANO6, ANP32A, MMP2, FKBP11, MKI67, CXXC1, SETD7, GUCD1, RAB33B, PSMB1, SUZ12,
RAB35, PSMC5, IMMT, RBMXL1, KLHL13, HDGF, PTPRF, LSM5, INAFM2, THOC5, AHR, RPL38, TPST2, ADAMTSL1, FSTL3, SRI, PHF12, NCAPD3, ROBO1, REEP4, CLPTM1L, CLIP1, SLC7A5, HCN2, DDX20,
FAM111B, TAF5L, PCNA, PARP1, STEAP3, GPR176, GXYLT2, CRKL, MCRS1, LOXL2, PAXIP1, OXCT1, TRAM2, GPRC5A, SUV39H1, NAE1, TMEM132A, SMARCB1, CCNB2, DNTTIP1, MAPKAP1, AFAP1, H3-3B, MRPL20, SPINDOC,
KPNA2, C18orf54, VKORC1L1, MTHFD1, PANK1, SLCO3A1, UTP25, PDCD6, PHF3, WTAP, TTK, MCM8, B3GNT5, ATF7, NOP10, SLC2A1, SOWAHC, RPP40, PRMT1, MRFAP1, GSR, GGCT, FBXL14, SEC14L3, INCENP,
BIN1, SLC29A1, SRRD, NKX2-5, NFIX, RTN3, AUNIP, CNOT3, GTF2IRD1, CCDC124, PTGFR, SLC35C1, NT5E, RFX5, SH3KBP1, PDLIM2, SAC3D1, VDAC3, DRD2, APEX1, UCK2, SNAPIN, RPL36, P2RX5, GAS2L1,
P2RY1, PLP2, TFPI2, PTS, WDFY2, JPH1, RBBP8, TRMT10C, CCDC77, RPL23A, BUD13, ABHD12, GFPT2, ENTR1, HNRNPA0, PARP2, COX7C, RFFL, SUMO2, UNG, XRCC6, USP6NL, DUSP7, RPL7, BUD23,
FAM107B, TTLL12, EFTUD2, COPG2, IRAK1, STOML2, POLR1E, BANF1, METTL2B, TPM4, CNOT9, RNF216, MYH9, GPAT3, RNASEH2B, UQCRB, SLC3A2, CRYBG1, DHX34, PMPCB, C12orf75, SLC37A4, OIP5, RTCB, RXRA,
GPSM2, AIF1L, SYNGR2, ITGB1, MRTO4, TMEM244, ATP5PB, GGH, DDX18, EML1, ATP5PF, CCNB1, SNW1, ID1, DPYSL2, ANXA1, PHF10, TASOR2, CAPN15, MYL6, RASSF8, PDXP, ADORA2B, MOGS, THOP1,
ZNF71, POP5, AKIRIN2, RPL23, XRN2, MDK, ELF4, DDRGK1, PSRC1, RPL21, PAQR5, HPRT1, SMAD3, TENT4A, PSIP1, HMGB2, FOXC1, C17orf75, NME1, XPOT, PUSL1, DPY19L2, MLF2, TRIM25, LARP6,
HNRNPR, PSMG3, H2AZ1, CHCHD3, GLI3, TDRD1, EIF6, FOXN3, S100A2, CCAR2, CAVIN1, S100A3, KRT80, SMN2, SLAIN1, SNRPG, KPNB1, MLLT3, PKN1, MYEOV, PA2G4, HOXC11, UQCC2, TMEM97, CARD19,
LYSMD2, EEF1G, MCFD2, TOR1A, LURAP1L, KATNB1, YBX3, PSPH, HYOU1, RHOC, DRAP1, LYRM4, LRRC20, NUB1, MRPS18B, CERS2, ATRIP, ELOVL5, FAAP20, METAP1, ITPA, COPZ1, NDRG3, ATG101, BRIX1,
MEX3D, RPS13, CDC42EP4, NCAPG2, KRT18, EPOP, AKAP1, ZNF280D, RBM12, PARP12, LRIG3, HMBS, RITA1, FIGNL1, TRIM28, OR8J2, PVR, ESPL1, MRPL57, SMUG1, NDUFS6, POGK, PBK, ANAPC16, TTF2,
IL31RA, HNRNPK, BRCA1, CSNK2A2, RAPGEF3, DNAJC14, SLBP, WRNIP1, TAF6L, YDJC, KNTC1, XPO5, AATF, PCDH18, SNRPD2, EEF1E1, SPCS2, DNAJC5, HMGB1, RFC4, SLC25A3, CHEK1, EXOSC3, DDX56, KCNN4,
SPTSSA, CCDC106, EHBP1, SMURF1, CNN3, POMP, METTL13, NAP1L1, NARS1, ERC2, RTL8B, SSBP1, PRKAG2, CSRNP1, RNASEH1, ZNF445, B2M, PRPS1L1, PATZ1, RBBP7, RPS21, ADAMTS15, BACH2, MTAP, USP14,
CHRAC1, GART, MAPK1IP1L, CHST12, ACTN1, SMIM44, RTL6, AMMECR1, MCM7, UXT, SNU13, PRMT2IP, TCF7, GJA3, NT5DC2, YWHAG, ZNF830, FAM81A, MRPS26, ETF1, TRPS1, GNG11, RHEB, DPF2, ARL4C,
CDC26, MGAM, LIX1L, SDHD, RANBP6, ARCN1, NCAPD2, COQ7, FAM133A, HLA-DRB3, CCT3, RAD21, C11orf98, ARF6, ZMAT5, ZC3H10, RUVBL2, UBE2E3, TTC17, PLK4, FAM216A, ANKRD13B, MORN1, DNM1, VEZF1,
EPHB4, KLHL23, ATP5MG, ZNF22, PITRM1, CDK13, EIF5B, BCL7B, IMPDH2, FAM53C, PPA1, BRAT1, RPLP2, LMCD1, RPL31, DLX5, CCZ1B, TOMM22, SHISA5, PXDN, FLNB, RPUSD1, SRMS, RPS14, RUNX2,
RCC1, CD59, TOP2A, GNAO1, RAI1, GRWD1, GNPDA1, SYNCRIP, MRPL14, PGAM4, TAF6, B4GALNT3, DENND1A, HYI, ZFP91, POLR1D, TRIP13, MYBL2, SEC14L2, SLC1A3, CCT7, CAPN2, KHSRP, RARA, SUN2,
NDUFB10, JPT1, SAPCD2, PI4KB, UBE2S, ARID2, THOC3, CNKSR3, PHB1, CLDN4, CARD10, MAFK, FBXL3, SH3D19, POLD1, CCNI, TMEM106C, PURB, RAPH1, CKLF, SRSF1, SMC1A, NSD2, YEATS4, PRMT6,
PLAUR, RARG, NETO2, GSTM1, SH3BGRL3, CDH2, QSOX2, PGK1, RNF128, UBE2H, ITPRIP, DVL1, CWC27, IFFO2, ARPP19, PSMA2, NTHL1, TSEN54, UQCRC1, TAF15, SHMT1, EXT2, ITGA5, QNG1, ELP3,
UCN2, MPST, KIF14, SMARCD1, ASIC1, MT1E, CSNK1E, SLC45A3, NPAS2, BCL6, RPL34, CHID1, SLC39A14, SACS, EIF2A, CNOT12, CHCHD1, UBA1, KRT10, RASD2, MAP1B, MEN1, CHST3, HSPA14, NUDT1,
TLK2, RANBP1, RNASEH2A, TASOR, UHRF1, NRGN, EHBP1L1, GMNN, HNRNPD, CALM2, PTPN2, GDI2, SF3B4, VMP1, SNRPC, RPS25, TIMM10, FANCF, ZMYND19, CTDNEP1, SOX2, PEDS1, VPS37B, PRDX5, GINS2,
NRM, ZEB1, SACK1G, FAU, ATXN1, HEBP2, NABP2, SLC25A22, TBC1D8, EPHX1, CUTA, CENPX, ZNF207, PSMD2, SHB, SUGT1, CADM1, RIN2, FERMT1, MTA2, HLA-DMB, NR2F2, ARSL, FXN, NOC2L,
CFH, DESI2, RACGAP1, LFNG, RAC2, RPSA, TAF3, TRIM44, CCT5, SEMA7A, CENPS-CORT, MRPL36, POLR1G, ZYX, TMTC2, JUN, KDELR2, P3H3, SUB1, DPM2, UBE2I, VARS1, IL1B, MDGA1, SPAG5,
GOLM1, FEN1, PRDX2, TRIP6, STIM2, MDC1, CEP41, NELFE, ATP5MC2, SSX2IP, COPRS, CTXN1, COLEC12, IGFBP6, EIF5AL1, KYNU, RILPL2, PEG10, SAP18, NFE2L3, FOSL2, DDX6, FOXM1, RAI14, RNF126,
ERRFI1, RUNX1, DENR, CKAP5, PFKP, SDHA, PPP1R18, ATP5MC1, ACSS1, XRCC5, SH3BP1, PPM1G, SET, LSM2, ENTPD1, STT3A, RRM1, BUB3, SERPINB6, MRPL42, CLPB, CLN6, TSLIG3B, IPO5, CS,
EIF4G1, RPL37, NDUFS3, CCDC50, RHNO1, PFKM, ABCF1, NACC1, MORC2, EPHB2, TMEM250, FOXF2, CDC25B, POP7, C1QBP, LDHB, ZNF77, RNF41, FUBP1, FLRT3, POLR2F, MXRA7, PRPF38B, PTDSS1, TP53RK,
MEPCE, RPL41, THOC6, GCLC, PFKFB4, EBPL, THAP12, RPS3, ANAPC15, FOXD1, LGALS1, HIF1A, TRDMT1, LAMB1, GFOD1, BOLA3, MFAP2, SYPL2, PTPRK, TARS1, KTN1, SLC4A2, KCNH8, SMIM13, NOL6,
CDC123, DCAF12, NCAPH, RPS26, RPL39, TMA7, RPS17, MCM6, DSN1, NIPA1, TRIM8, URB2, RAB31, NDUFV2, TMPRSS5, PFN1, RPA3, NTNG2, CDC42EP3, AGK, SLC6A15, STMP1, HMGB3, CPSF6, CLMP,
PSMF1, C11orf68, LMNB2, VCL, LRP1B, SUPT16H, FOXF1, PSMB5, SRP72, TPI1, SLC35E4, ITGB8, RRAD, PTMS, AXL, TK1, ENTREP3, TXNL1, HIRIP3, RNASE1, ARHGAP18, EIF2S3, PKIA, PRKAR2B, LAMTOR5,
FRMD5, SEM1, KRABD3, RFC2, ILF3, TUBD1, ZNRF3, KCNMA1, PDCD2, RPS16, WEE1, SFXN2, SLC25A21, RSL24D1, MRPL45, HPDL, LRRC59, KIAA1217, EPS8L2, YWHAQ, PLS1, EFNA1, PPRC1, SLC22A23, TEX2,
SLC7A1, CDCA7L, JAG1, AFDN, HLA-B, MRM2, MAP3K4, PAPPA, MRPS7, CPSF4, ZDHHC5, SRPK1, PARP4, LUC7L2, RCN1, SLC35F2, PRSS12, FMC1-LUC7L2, SLC27A4, EZR, COA1, TAF4B, NUCKS1, UBE2N, XRCC3,
QSER1, CISD1, PPP1R14B, PCBP2, NRP1, NDUFB11, SSNA1, VPS72, TAB2
